Organism: Mus musculus
Source: Enrichr library Disease Perturbations from GEO
Set type: genes differentially expressed in disease samples or models against controls
Resource: http://www.ncbi.nlm.nih.gov/geo/

Up-regulated or higher (273):
Nupr1, Timm23, Pclaf, 2310065H11Rik, Tyrobp, Ca2, S100a6, Tspan3, Lgals1, Gm8203, Klhl6, Gzmk, Atp5mk, Vim, GM6453, Ero1a, Pnp2, C2, S100a9, Ctse, Spp1, Rbbp7, Ppbp, Fcer1g, Socs3,
Il7r, Npc2, Ccl8, Fth1, Fabp4, Dcpp1, Mcm2, Klk1b11, H19, Sparc, Eif5a, Ndufc2, Dcpp2, Ezh2, Actg1, Ywhae, Sumo2, Ran, Ifitm2, Aif1, Gda, Anp32b, Mt2, Prnp, Tmcc2,
Mki67, Prdx2, Tceal9, Gstp1, Tmsb4x, Klk1, Alas2, Enpp2, Smpdl3a, BC094435, Clu, Cxcl13, Tuba1b, Crisp3, Clec7a, Morf4l2, Itm2b, Scgb2b27, Ifitm1, Chst1, Basp1, Hebp1, Pcna, Hmgn2-ps1, Hmgb2,
Sdcbp, Gm13430, H2az1, Rps2, P4hb, Odc1, Ldha, Rpl7a, Tmem176b, Csf1r, Cst3, Rps27l, Msrb1, Cxcl12, Ahsp, Erdr1x, Saraf, Ms4a6b, Akr1a1, Rrm2, Ifitm3, Cox4i1, Vcam1, Prol1, Rps27a,
Cks2, Dram1, Csf2rb2, C1qc, Cox5a, GM19420, Gpx3, Dcpp3, Lgals3, Aqp1, Camp, Sirpa, Tuba1a, Igh-VJ558, Lyz1, Mef2b, Tgtp1, Dap, Cfp, AW112010, Ube2c, Rpl3, Pla2g7, Cox6b1, Pnp,
Ptma, Mpeg1, Nkg7, Asah1, Lamp1, C4b, Fabp5, Tuba1c, Ccl21a, Tgfbi, Ngp, Ctsb, Trav9d-3, Psap, S100a4, Txn1, Hint1, Vdac2, Cd3d, Ca6, Gm3579, Pf4, Mcm6, Cks1b, Litaf,
Ubd, Atp6ap2, Il1r2, Rgs13, Rbm3, Tgm2, Ccnb2, Col4a2, Gm16374, Atp5mc3, Cdk1, Dstn, 1200016E24RIK, Ppia, Stmn1, C1qb, LOC665506, Gm5526, Dcn, Ncapg2, Vcp, App, Cstb, Col4a1, Fcgr3,
Lilrb4a, Slpi, Mfge8, Plin2, Iigp1, Ctsz, Grn, Klk1b26, Oaz1, Tcra, Serping1, Syngr2, Klk1b16, Erh, Apoe, Tfdp1, Pgam1, Gna13, Ftl1, Fbxw22, LOC100504949, Mup5, Serpina3g, Ndufa1, Vpreb1a,
Cox7a2, Gapdh, Atp1b3, Atp6v0c, Adamdec1, Pkm, Ccna2, Atp5pf, Gpx1, H2ax, GM3601, Lyz2, Bgn, Hmgb1, Kpna2, Gm8225, Ccl19, Ctsd, Itm2c, Mela, Cxcl9, Mucl1, Igfbp4, Ctla2a, Klk1b5,
C1s1, Chil3, Klk1b9, Hmbs, Mt1, Ranbp1, Cox6c, Ms4a4b, H2-L, Igfbp7, Birc5, Ccl5, C1qa, Ighg1, C3, Ywhah, Lgals3bp, Pip, Aldoa, Pgk1, Ctss, Cd14, Ren1, Selenop, Aicda,
Mucl2, Efhd2, Prdx1, Cbx3, Cst7, H2ac23, Cpxm1, Hpse, Gm10221, Pla2g2d, Parm1, Pabpc1, S100a8, Tpi1, Glrx5, Mcm5, Hemgn, Gbp2, Dek, Neil1, Grina, LOC381765, Scgb1b27

Down-regulated or lower (327):
2310050P20Rik, 2410006H16Rik, 4833423F13Rik, 4930523C07Rik, 5830407E08Rik, 6330407A03Rik, 9630023C09Rik, A130040M12Rik, A130071D04Rik, A530030E21Rik, Abhd17b, Acap1, Adcy7, Add3, Adgre5, AI467606, Ap1m1, Apobec3, Arhgap45, Arhgdib, Arhgef1, Arid1a, Arid1b, AW555355, B3gnt5,
Bach2, Bank1, Birc3, Blk, Blnk, Btg1, Btg2, Btk, Btla, C030046G05, Cables2, Capg, Card6, Ccm2, Ccnl1, Ccr6, Ccr7, Cd180, Cd19, Cd1d1, Cd2, Cd22, Cd37, Cd38, Cd52,
Cd53, Cd55, Cd72, Cd74, Cd79a, Cd79b, Cd83, Chaserr, Chchd2, Clec2d, Clk1, Cnn2, Cnr2, Coro1a, Crlf3, Csk, Ctsh, Cxcr4, Cxcr5, Cyb561a3, Cyba, Cybb, Cytip, D130062J21Rik, D17H6S56E-5,
Ddx3x, Ddx5, Cr2, Dgka, Dnajc7, Dock10, Dock11, Dock2, Dok3, Dtx1, Dusp2, E330020D12Rik, Eif3f, Eif4a2, Ell3, Emp3, Ephx1, Ets1, Evi2b, Ezr, Fam107b, Fam111a, Fam43a, Fau, Fcer2a,
Fcgr2b, Fcmr, Fcrla, Fcrl1, Fgd2, Filip1l, Flna, Fos, Foxp1, Gga2, Gimap1, Gimap3, Gimap6, Gimap8, Gm12191, Gm19980, Gm20559, GM2397, Gm4076, Gm6788, Gpd1l, Gpr18, Grk2, Grk6, Gvin1, H2-Aa,
H2-Ab1, H2-DMa, H2-DMb1, H2-DMb2, H2-Eb1, H2-M3, H2-Oa, H2-Ob, H2-Q6, H2-T11-ps, H3f3a, H3f3b, Haao, Hck, Helz2, Hhex, Hvcn1, Icam2, Icosl, Ier5, Ifi203, Ifi205, Ifi209, Ifi211, Ighg,
Ighg2b, Ighg3, Igk, Igkv12-46, Igkv15-103, Igkv4-55, Igkv4-72, Igkv6-15, Igkv6-20, Igkv6-23, Igkv6-25, Igkv8-30, Iglc2, Iglc3, Iglv1, Il2rg, Iqgap1, Irf2, Itpr3, Klf2, Lbh, Limd1, Limd2, Lmo2, LOC100048552,
LOC100504120, LOC100505088, LOC433053, LOC630855, LOC640746, Lrrk2, Lsp1, Ltb, Ly6d, Ly6e, Ly86, Lyn, Macf1, Malt1, Man1a, Map2k1, Map3k1, Mcl1, Mef2c, Mif4gd, Mknk2, Mndal, Ms4a1, Ms4a4c, Msn,
Mycbp2, Myl12b, Mylip, Myo1c, Myo1g, Mzb1, Napsa, Ncf4, Nfkb1, Nfkbid, Niban3, Notch2, Cnp, Nrros, Id3, P2ry10, Paip2, Pdcd4, Pfn1, Pisd-ps1, Pisd-ps3, Plac8, Pld4, Plekha2, Pold4,
Pou2af1, Ppdpf, Ppp1r18, Prkcb, Prpf8, Psme2, Ptp4a3, Ptpn6, Ptprc, Ptprcap, Pxdc1, Pxk, Rabac1, Rabep2, Rac2, Ralgps2, Rasgef1b, Rasgrp3, Rcsd1, Rgs19, Ripor2, Rnase6, Zfp36, Rnf167, Rpl11,
Rpl12, Rpl13, Rpl13a, Rpl17-ps10, Rpl18a, Rpl21, Rpl27, Rpl32, Rpl35a, Rpl36, Rpl37a, Rps12-ps24, Rps15, Rps16-ps2, Rps19, Rps21, Rps24, Rps27rt, Rps5, Rps7, S1pr1, S1pr4, Samd9l, Sash3, Sbk1,
Scd1, Sell, Serp1, Serpinb1a, Sesn1, Sh2b3, Sh3bgrl3, Shisa5, Siglecg, Sipa1, Slc28a2, Slc40a1, Slc44a2, Slfn2, Smap2, Smim14, Snn, Snx2, Snx5, Sorl1, Spib, Srsf5, Ssh2, Stap1, Stk10,
Stk17b, Swap70, Syk, Syvn1, Tbc1d10c, Tcp11l2, Tlr1, Tm6sf1, Tmem123, Tnfrsf13b, Tnfrsf13c, Lcp1, Trim30a, Trim34a, Tsc22d3, Tspan32, Txnip, Uba52, Unc93b1, Vars1, Wdfy4, Xist, Zbtb18, Zfas1, Zfp318,
Zfp36l1

Gene set: multiple myeloma DOID-9538 mouse GSE6980 sample 955
Study: GSE6980
